# SA-1921902

Organism: Homo sapiens
Source: Enrichr library LINCS L1000 Chem Pert Consensus Sigs
Set type: genes differentially expressed after treatment with a drug or compound
Resource: https://maayanlab.cloud/sigcom-lincs/#/Download

Up-regulated or higher (242):
ACVR1B, ADA, ADD3, ADGRG2, AEBP1, AGO3, AGR2, AHNAK, AKAP12, AKR1C3, ALDH1A1, ALDH1A2, ANO1, APOD, ARHGAP26, ASPH, ASPN, ASRGL1, ATF4, ATP5MC2, ATXN1, BGN, BSPRY, CALCOCO2, CAPN2,
CAPN3, CCNB1IP1, CD14, CD34, CD74, CD9, CD99, CDCA4, CDK4, CES1, CFB, CHMP4A, CHN2, CIAO3, CILP, COBL, COG2, COL15A1, COL6A2, COLEC12, COMT, COX7A1, CP, CPM, CRIP1,
CRIP2, CTDSP1, CTDSPL, CTSH, CYFIP1, CYP1B1, DAPK1, DCLK1, DEPP1, DEPTOR, DGKZ, DGLUCY, DKK1, DMXL2, DNTT, DPT, DPYSL2, ECPAS, EEF1AKMT3, EEF1D, EGFL6, EIF3A, EIF3H, EIF3L, EIF4B,
EMCN, EMX2, ENO2, EPHX1, ESM1, F13A1, FABP4, FAM111A, FAM117A, FAP, FKBP15, FMO3, FMOD, FN1, FNBP1, FOXN3, FRY, FUCA1, FXR1, GABRP, GALNT6, GANAB, GAS1, GAS7, GGA1,
GLA, GLUL, GNA11, GNAQ, GNPAT, GPC3, GPRC5B, GPX7, GRB14, HECA, HMG20B, HMGB1, HMGCS1, HOXB6, HOXC10, HS3ST2, IGFBP2, IL13RA1, IPO13, IQCK, ITGBL1, JAM3, KCNJ2, KDELR3, KLHL24,
KMO, LAMC1, LETMD1, LGALS3, LTF, MAFB, MAGEB2, MAGED1, MAOB, MBNL1, MBP, MCOLN1, MDK, MECOM, MERTK, METRN, MFAP2, MGP, MN1, MSX1, MTUS1, MYB, MYLIP, MYO5C, NANS,
NCALD, NCKAP1L, NEDD4, NFKB2, NID2, NOTCH3, NPIPA1, NRN1, NUPR1, OLFML2B, OS9, OSR2, PACSIN2, PAN2, PAPSS1, PCSK5, PDGFC, PDGFRL, PDLIM3, PDP1, PELI1, PIEZO2, PIK3R1, PIP, PIP4K2B,
PLA2G15, PLAAT3, PLCB1, PLEKHA1, PNN, POSTN, PROM1, PSMD3, PTGIS, PTPN3, RAB25, RAD23B, RAPGEF5, RARRES1, RASGRP3, RDX, REEP1, REEP5, RHOB, RMND5A, RRAGD, SAT1, SAV1, SCD, SCGB1D2,
SCGB2A1, SCYL3, SERINC5, SERPINF1, SHTN1, SLC16A6, SLC1A1, SMAD1, SORBS2, SPARCL1, SPRY1, SVIL, SYNE1, SYT1, TCEA2, TEX10, THBS2, TIMP1, TMBIM6, TMC5, TMPRSS3, TNFAIP2, TNIK, TPD52, TPPP3,
TPSAB1, TPSB2, TRIM2, TRIM32, TSPAN6, TSPAN8, TXNIP, VGLL4, VTCN1, VWF, WBP1L, WIF1, YBX3, YEATS2, ZBTB18, ZNF423, ZNF638

Down-regulated or lower (247):
LRRN3, ASL, GBP1, COQ2, RHOBTB3, EPS8L2, MBOAT2, KRT20, CXCL14, ACAA2, STK17A, IRF8, FABP1, DEFA5, MINPP1, MYL9, CDA, PID1, CDH6, XYLT1, TMEM158, UQCR11, KIF1A, HOPX, CLTB,
CDC42SE1, CRYAB, GALNT3, INHBB, CCR2, SPRR3, ALDH3A2, MICALL2, PTX3, ATP6V0E2, FZD5, PHACTR2, EPN2, THBD, RARRES2, CXCL13, JPT1, SLC25A24, TSPAN13, CEACAM5, AMIGO2, SERPINB5, DIRAS3, CLEC2B, SLC25A37,
SKAP2, KRT13, GNAS, ITGAE, SUCLG2, TAX1BP3, MICAL1, IL7R, TXNDC9, KLK12, STAR, MMP3, AQP3, CHL1, CCR7, LRP8, MUC2, FECH, FCER1A, F3, BANK1, SLC4A4, NDUFB2, CXCL8, SLCO1B3,
ALAS2, NHERF1, S100A2, NEFH, WFDC1, DERL2, EPHB2, AMMECR1, HIGD1A, RPS4Y1, ZNF586, MALL, SPOCK2, OLFM4, PPP1R14D, KCNK12, ACTR3, NELL2, FCMR, CDHR1, CDC42EP3, LY96, SRGN, KLK10, MISP,
SEL1L3, CLIC3, P3H2, HMBS, LBH, TCL1A, TRIM36, LY86, ACKR3, KCTD5, MXRA7, KRT6A, PCSK1N, TCF21, PPOX, ALOX5AP, FGFR3, DDX3Y, GPA33, GCLM, KRT16, SELENBP1, GPX2, MAF, ARG2,
PTPRN2, FRZB, RUBCNL, PLAC8, SIK1, COXFA4, C7, CALB1, TMPRSS2, LEPROT, DNASE1L3, UPP1, ID4, CLEC7A, CRNN, MSMO1, NEBL, MT1E, ZC3HAV1, PHLDA1, CHGB, ABCC3, CEMIP, MSN, TUBA4A,
CKLF, LITAF, KRT81, UGT2B17, DHRS9, SAMSN1, CLCA1, RPA3, DKK3, TM4SF1, FOXF1, CASP1, PLA2G2A, HBQ1, TMEM14A, PIM1, COMMD8, DUOX2, SORD, SLC34A2, CETN2, AHSP, AKR1B10, MMP10, CLC,
P2RX5, LPL, MT1F, CH25H, PTPRC, MT1M, PCP4, C1QBP, DOK5, CYTIP, PRKAR2B, MMP12, SLC38A1, SST, PFN1, JCHAIN, ID1, KLRB1, PTGER4, FGFBP1, CBS, PPBP, MIS12, TMEM126B, SERPINE2,
REG1A, DEFB4A, EIF1AY, PI3, KCNJ16, FCGBP, OSBPL10, KDM5D, NETO2, CXCL6, CCNE1, CDH17, PITX1, FERMT1, KLF1, HBB, MARCKSL1, USP9Y, GSTM2, HNMT, CRY1, LMO3, DNMT1, CDX1, COTL1,
PHLDA2, CANT1, CHI3L1, ALG8, DEFA6, TMEM9B, SPINK4, CAPZA2, AOC1, LXN, MAMLD1, CLGN, GSTM3, THBS1, CLCA4, ATP10B, WTAP, TMEM100, ASCL1, LSM5, TGM2, PCLAF
